# Regulators of totipotency in Mouse Embryonic Stem Cell, Dux gene induction

Organism: Mus musculus
Source: BioGRID ORCS
Library: Brie (mouse) (CRISPRn, knockout, Cas9)
Format: Pool, phenotype screen
Genes scored: 20664
Analysis: MaGeCK
Hit criterion: Score.2 (neg score p-value) < 0.01 OR Score.4 (pos score p-value) < 0.01
Study: Fu X (2019), PMID 31209294

Genes whose KO results in a negative MAGeCK score associated with a significant p-value are depleted in the totipotent population, suggesting they are positive regulators of totipotency.|Genes whose KO results in a positive MAGeCK score associated with a significant p-value are enriched in the totipotent population, suggesting they are negative regulators of totipotency.

Hits (486):
Nectin1, Pitpnm3, Ces1b, Cops4, Naip5, Arrdc3, Rnaseh2a, 2010003K11Rik, Zkscan1, Tango2, Rack1, Nr1h3, G3bp2, Or2y10, Grhl1, Hif1a, Slc5a10, Hoxc5, Diaph1, Hivep1, Nf1, Lect2, Paip1, Or7g28, Phka2,
Nrbp1, Dhx16, Ints7, Plscr4, Krtap13-20, Zfp623, BRDN0000738248, Recql4, Gnb5, Med16, Tor4a, Prr22, Ik, Rpp40, Crygs, Spata24, Ebag9, C1qtnf3, Lingo4, Or7d11, Gm5591, Rgs21, Ccdc172, Fzd2, Rnls,
Taf5, Bms1, Vmn2r80, Cab39, Cdr1, Fdxr, Vmn1r200, Plp2, Nav2, Mtdh, Atg2b, Gtsf1, Nox3, Or1e26, Eif5b, Pla2g6, Oxld1, Dgka, Or5p56, Fmo5, Dnajc7, Pdcd5, Btbd35f15, Dnajc4, Zfp59,
Rala, Gramd4, Cxcl16, 4930486L24Rik, Pola2, Pmpca, Gm5148, Rpa2, Vmn1r101, Mastl, Or52u1, Dda1, Skint8, Bace1, Eaf2, Krtap24-1, Fermt2, Ppp2r3a, Or10ak9, Cactin, Sp140l2, Kdsr, Psmd12, Rab13, Topors,
Aplp2, Dcp1a, Havcr2, Ccdc150, Ccdc9, Zcchc7, Zfp597, Ssu72, Fshb, Yeats4, Bacc1, Nf2, Fcf1, Cyp26c1, Tyw3, Or5w12, Mrgpre, Or8g37, Celf4, Kcnk1, Asns, Gbf1, Bptf, Hscb, Nifk,
Mocs3, Stt3a, Erich5, Parp16, Ece2, Tmem106c, Eif4e2, H1f5, Rad17, Parn, Rpl27, Xrcc1, Adcy6, Prn, Uts2r, Etnk2, Galp, Rbm14, Gramd1a, Krtap4-8, Zyg11a, 1700019A02Rik, Slc8a2, Trir, Etl4,
Zyg11b, Slc35e3, Il17rd, Wdr43, Elmod3, Cst6, Dsg2, Greb1, Uri1, Nrg3, Gbp2b, Pdlim1, Myod1, Wdr20rt, Mroh7, Pcsk2, Or52n3, Defb46, Eif3h, Pex1, Pclo, Gltpd2, Map2k6, Cacng2, Or13c7,
Oas1c, Spred2, Chrdl1, Gm4567, Gps1, Ttc41, Mup5, Mypop, Ust, Ranbp1, Ascl3, Fkbp1a, Fam168a, Smn1, BRDN0000737667, Atxn2l, Arfrp1, Cdc27, Tmem278, Slc17a1, Tmem51, Kcng1, Gas6, B4galnt1, Ddx47,
Cops6, Nup88, Gale, Tas1r3, Senp3, Actr8, Rhox10, Adam7, Onecut2, Med25, Ifi202b, Ins2, Arpc1b, Vmn2r14, Slc35b1, Ppp6r3, Slc35d2, Zfp324, Shroom2, Cops3, Serpina1f, Ism1, Wasf3, Nop58, Tinagl1,
Zng1, Bcor, Btbd35f13, Unc119, Zfp457, Ccdc134, Dppa2, Gapdhs, Pdzrn3, Gm13276, Ino80, Or8j3c, Tusc2, Hcfc1, Snrpe, Nars1, Or2g7, Nup43, BRDN0000737565, BRDN0000738204, Myc, BRDN0000738059, BRDN0000737890, Tnfsf10, Ckap5,
Nubp2, Zfp987, Med4, Thoc5, Dock11, Ccdc137, Eif2s3x, Slc22a28, Olfm3, Hspa9, 4930555G01Rik, Dipk2a, Fam32a, Kif13b, Cycs, Rbm17, Rpl23, Arpc2, Snrnp200, 5730507C01Rik, Gins2, Mrps23, Kat5, Camk2d, Gar1,
Rbpms, Nicol1, Polr2c, N4bp3, Tnpo3, Vmn1r70, Thoc1, Crybb1, Rad21, Trap1, Dolpp1, Rbm48, Top2b, Eif1ad, Psmd4, Vcp, Adgb, Prl3a1, Hmgb1, Ep300, Tex30, Snapc2, Dhdds, Wdr33, Akap7,
Max, Mybbp1a, Ndp, Or5m9b, Rad51, Oasl2, Alyref, Psmd2, Ube2v1, Orm2, H3c10, Mrpl20, Iqce, Cfap20, Timm44, Psmd3, Rab37, Snapc5, Flt3, Pgs1, Cct6b, Nktr, Ppil1, Dgcr8, Ifna15,
Or8b42, Ip6k1, Gtf2ird2, Sparcl1, Fam162a, Mreg, Psmb2, Tmed11, Cubn, Crcp, Zfp128, Mrpl4, Dld, Or2ag1b, Slc6a20a, Tysnd1, Abcf1, Shpk, Ifi207, Tsc2, Tnfaip8l1, Sftpa1, Ift122, Gm3696, Guca1b,
Ptpa, Or6c70, Rbbp4, Nsrp1, Hif1an, Fkbp3, Ext1, Casp9, Bri3, Rbm22, Fam50a, Tsc1, Dsg4, Or10j7, Sugp1, Mndal, Ddx51, Socs1, Ube2c, Jmjd6, Pard3, Tcf7l1, Uros, Srsf10, Xrn1,
Gm1979, Rpgr, Actl10, Aph1b, Rhbdl1, Or6b1, Rab7, H3c8, BRDN0000737514, Prodh, BRDN0000737695, Daxx, Pramel20, Naa15, Fubp3, Naif1, Psmb7, BRDN0000737796, Pkhd1, Kmt5c, Fsip2l, Foxb1, Ruvbl1, Tmem106b, Snrnp25,
Fgfr1, Cyp4a10, Slc22a22, Mmp23, Ifngr1, Mybl1, Setd2, Gm3415, L1cam, Nccrp1, Tubgcp5, Egln1, Slc16a12, Zfp281, Apaf1, Rtcb, Fndc9, Cmtr2, Prh1, Spz1, Gramd1c, Tas2r129, Elmo3, Or13a25, Zfp638,
Col6a6, Hoxa7, Vps16, Slc26a10, Clcn3, Nbn, Smad2, Or11i1, Or5w1, Or5b120, Sack1h, Pramel26, Ndst1, Mphosph10, H3c4, 4921536K21Rik, Gabbr1, Nefm, Jph1, Commd1, Zfp462, Urod, Fibin, Nmt1, Mgat5,
Gm12695, Pde1b, Prpf18, Thbs3, Or13p4, BRDN0000738168, Wnt8b, Morc3, Ccdc88a, Glce, Zfp946, Cdk5rap2, Ankhd1, Pdc, Zfp57, Serac1, Fbxw13, BRDN0000737446, Il12rb2, BRDN0000737646, Hacd3, Cyp2c54, Elob, Dnmt1, Pigt,
Lamtor4, Flcn, Ncapg, Mapk1, Sos1, Frs2, Uhrf1, Grb2, Dicer1, Ptpn11, Smad7

Cells: Mouse Embryonic Stem Cell (Embryonic Cell Line)
Setup: Other, 1 Days, Dux gene induction
Phenotype: protein/peptide accumulation
